Gene set: CPC009 HCC515 6H-BRD-K34495954-10.0
Species: Homo sapiens
Database: Enrichr library LINCS L1000 Chem Pert
Set type: genes differentially expressed after treatment with a drug or compound
Resource: https://clue.io/

Up-regulated or higher (54):
ACTB ACTL7B ACTL8 ACVR2B ACVRL1 ADAMTS7 ADGRL4 ALDOB AMACR APC APOC4 APOOL AQP1 ARHGAP15 ASGR2 AURKAIP1 B4GALT1 BABAM2 BAX BLK BRCA2 CD33 CD6 CDC40 CDC45
CDC5L COL10A1 EDA2R EPB41L2 ERAP1 ERLIN2 FGA GABRG2 GATA3 GNAS GRTP1 HERC6 HSPH1 IGHM KLHL21 PHGDH PKLR PLXNA1 PRKAR1A QTGAL RGS5 RPA3 RPL18 SIKE1 SOX11
STX1A TARBP1 WNT7A WSB2

Down-regulated or lower (58):
ACSF2, AFF1, AKAP13, ALOX5AP, ASAP2, ATOSB, ATP6V0A1, ATXN2, BMP3, CBFA2T2, CDADC1, DNAJC6, DPYSL4, DTNA, DTNB, DYRK1B, ECPAS, ETS1, FAM53B, FGFR4, GAPDH, GDI2, GFAP, HAVCR1, HNRNPA3,
HUNK, HUS1, IFT74, IFT81, INF2, ING1, JUN, KCNMA1, KIAA0319, KIAA0319L, KIF17, KLHL20, KLHL26, LDOC1, NPAS1, NR4A3, NRF1, NRG1, NTRK2, P2RY14, P2RY2, PID1, PIGF, PRKCI, PTGDR,
PTPRC, RB1, SHTN1, SYTL2, TBC1D1, UBE3C, WWC2, ZNF329
